Organism: Homo sapiens
Source: Enrichr library Gene Perturbations from GEO
Set type: genes differentially expressed after knockdown, knockout, mutation or overexpression of the named gene
Resource: http://www.ncbi.nlm.nih.gov/geo/

Up-regulated or higher (309):
ADAM1A, SESN1, INSIG1, STX6, CILP2, IRS1, OGFRL1, LMCD1, FJX1, TECPR2, LOC100509764, NT5E, RAB3B, CEMIP2, PRAG1, SERTAD4-AS1, KRT81, LOC100507263, CD274, SEMA3C, PMAIP1, H1-2, NKAIN4, SLC8A1-AS1, FNDC1,
PSG9, GFRA1, SLC9A7, PSG6, THUMPD2, FBXO32, CLSTN2, IVNS1ABP, PABPC4L, DDAH1, SETP4, H2BC7, H2BC4, GTF2E1, RMND5A, MIR503HG, SLC7A5, CNOT6, PPP6C, AKIP1, CHRDL1, MICA, CTPS1, LRPAP1, QSER1,
SPIN4, PALS1, LAPTM4B, NEGR1, ZNF853, NF2, UGCG, CDKN2B, PRPS1, SPOPL, HHIP-AS1, QPRT, NCF2, ATP6V1A, SLC9A6, INHBE, EEF1A2, CGNL1, KRT18, OPCML, RBPMS2, NRAS, GFM2, GPRC5A, MINPP1,
ANKRD46, DENND5B, MAPK6, UAP1, MAP2K4, XYLT1, TRIM6, PLS1, MBOAT2, ATP10D, INPP5A, SEH1L, ADA, SYNGR2, PDP1, PSG3, TAX1BP3, NEK7, PPME1, OLFML2A, MIGA1, LOC100506748, ALG10B, IGF1R, TNFSF15,
H2BC12L, DHCR24, TNIK, IL12A, PTPRU, MAFK, PCDH19, AGO2, RNF38, JADE1, WWC3, ALOX5AP, ANXA3, HOXA1, HIPK3, UCP2, SULF2, BMPER, MAP3K1, H2AC19, ZBTB18, PSG5, HBEGF, LIMK2, IL11,
SLC46A3, MARCHF3, GNPNAT1, MICALL1, MAMDC2, CLU, PENK, NEDD4, LOC221272, KRT80, LOXL1-AS1, YOD1, ST3GAL5, ETNK1, SCD, ALCAM, WASF1, ALG9, GPC4, ATP6V1C1, MFSD1, GXYLT1, MSMO1, FGF5, HHAT,
PIDD1, ANKRD20A5P, SMYD3, VANGL2, DENND2B, SPRY2, SATB1, FMR1, SIK1, NUAK2, LYPD1, LINC01003, NOG, SH3D19, SBF2-AS1, IFFO2, PLPP4, SLC4A4, LOC90768, NPPB, MMP23B, STC2, LIFR, OTUD6B, MAMLD1,
PABIR2, CNN1, PLD5, MAP3K7CL, NETO2, EPHA3, NCEH1, H2BC21, BNC1, FSTL3, XRCC4, GPR39, H2BC6, SMURF2, EPHA4, ARHGAP42, PTHLH, NOX4, KRTAP2-3, UHRF1, USP6NL, PSG2, MROCKI, MFAP4, GPRASP1,
DCP2, CCDC80, H2BC5, PTGER2, SMIM10L2B, TENM3, FLVCR1, FLJ16779, CARNMT1, DCBLD1, TIPARP, PAPPA, FAM217B, FLNC, LOC285812, TMEM64, RC3H2, PLTP, LCORL, RRAD, OCRL, AMIGO2, SLC7A6, SPINT2, ZDHHC2,
LOC100507025, DKK1, DHRS11, FRMD5, IRS2, EID3, FAM216A, SLC39A10, RASSF10, ACAT2, H2BC9, TNFRSF10B, CYLD, UBASH3B, KRT34, CTXN1, WNK3, SLC4A7, ODAPH, DISC1, LRATD2, LOC727916, TNFSF9, B3GALT2, VPS54,
H2BC12, MARCHF4, CRABP2, ANKRD1, EPHA2, LINC00842, LOXL1, OTUD3, KRT33A, ITGB8, LIN7C, EDN1, CHN1, SUDS3, TUFT1, BTBD3, OSR1, ITGA3, PODXL, ZNF431, HMGCS1, LYPD6B, KIT, RCHY1, PSTPIP2,
ADAMTS15, ACTR3B, RAB11B, FOXQ1, CPA4, SLC22A4, LCOR, ST8SIA1, TGFB2, GPRC5B, RBM24, NUP58, PNPLA3, HSF2BP, PAMR1, FPR3, MOSPD1, SUCO, H3C10, H2AC6, LRRC17, GPRASP2, SMIM15, ARSI, CYP51A1,
TNFRSF10D, MATN2, TRAPPC6B, LIF, FZD2, H2BC10, TLNRD1, KBTBD8, BLCAP

Down-regulated or lower (290):
ACAN ADD3 ADGRL4 AFG2A AGAP2-AS1 AGTR1 AK5 AKR1B10 AKR1C1 AKR1C3 ALPL ANG ANGPT1 ANGPTL2 ANO3 ANXA10 APOBEC3G APOL6 ARG2 ARHGEF6 ARL6IP5 ASB5 BAALC BEX1 BLOC1S6
BNIP3L BPI BTBD1 C1orf54 C1R C1S C2CD2 C3orf80 CA12 CALHM2 CAMK2D CAMKK2 CARD16 CARD6 CASP1 CASP6 CAVIN3 CBLB CBR3 CCN4 CDC42EP5 CEBPD CFAP263 CFHR1 CLMP
CNRIP1 COL15A1 COL5A3 COXFA4L2 CPEB1 CREBRF CRIP1 CRYAB CSTA CXCL12 CYP1B1 DCLK1 DDX43 DDX60 DEPP1 DNAAF10 DNAJC15 DUSP2 EBF1 ECM2 EDNRA EFHD1 EFR3A EFS EHHADH
EIF5B EMX2 EMX2OS ENDOD1 ENPP2 EPDR1 EVA1C FBXL22 FGF7 FGF7P3 FHL1 FIBIN FKBP14 FKBP7 FLJ36848 FMO3 FTH1 FTH1P5 FXYD5 FZD1 FZD7 GALNT1 GALNT12 GALNT4 GATAD1
GBP2 GCH1 GCLM GEM GK5 GLT8D2 GPNMB GREM1 H19 HAS2 HGF HIP1 HMOX1 HOXA7 HOXB7 HOXC9 HSD17B6 HSPB7 ID1 ID2 ID3 ID4 IFITM1 IFT20 IGFBP2
IL13RA1 IL1R1 IL26 IL6 IL7 IMPA2 IRAG1 IRX3 ISLR ITGA1 ITGA2 ITGA8 JAZF1 KCNE4 KCNK6 KCNMB1 KCTD20 KDELR3 KITLG LAPTM5 LINC00619 LINC00869 LINC02381 LMOD1 LOC100505880
LOC100507165 LOC100507286 LOC100507516 LOC100509635 LOC101927204 LRMDA LRRC15 LRRC57 LXN LY6S-AS1 LY96 MAFB MAP1B MEF2A MEF2C MEGF6 MEIS2 MFAP5 MICAL1 MINDY2 MIR31HG MLEC MLKL MLLT11 MMP1
MOSPD2 MRGPRF MSRB1 MT1E MT1F MT1M MT1X MYO1D NDEL1 NDRG1 NFASC NFYB NIBAN1 NID2 NPEPPS NQO1 NUBPL OLFML2B PC PCDH18 PCOLCE PDGFA PHAX PIR PLA2G4A
PLA2G5 PLAAT4 PLAC9 PLGLA PLPP1 PLPP3 PLSCR4 PLXDC2 PNMA2 POPDC3 PRRX1 PRRX2 PRUNE2 PSMB9 PTER PTGES PTGIS PTGS1 PTN PTX3 PUDP PYCARD RAB31 RAB33A RARRES1
RBM3 RCAN2 RCAN3 RECQL RHOJ RNASE4 RNF11 RNF180 S1PR3 SAMD9L SASH1 SAV1 SCRG1 SCUBE3 SETBP1 SFRP4 SGMS1 SH3PXD2A SLC15A3 SLC22A15 SLC35A3 SLFN11 SMNDC1 SNAI1 SNAPC1
SRPX ST6GAL2 ST8SIA4 STEAP1 SULF1 SWAP70 SYNPO2 SYTL2 TCEAL3 TCEAL7 TENM2 TET1 TIMP4 TLR3 TM6SF1 TMA16 TMED7-TICAM2 TMEM119 TMEM123 TMEM192 TMEM200A TMEM39B TMTC1 TNFAIP6 TNFRSF11B
TNRC6B TOB2 TPST2 TRIM16 TSHZ1 TSPAN2 TWIST1 UCHL1 UNC5B USP47 VCAM1 VEPH1 WFDC1 WSB1 ZCCHC9

Gene set: TERC KD human GSE64023 sample 2917
Study: GSE64023
